BE-67-QZ92_10uM
Homo sapiens, Harmonizome dataset NIBR DRUG-seq U2OS MoA Box Gene Expression Profiles

Dose=10uM, Hydrochlorothiazide, SLC12A3 gene inhibitor targeting CA1, CA4, SLC12A3, CA5B (Novartis, 3639)

Link: https://pubchem.ncbi.nlm.nih.gov/compound/3639
Set type: drug perturbation
Association: gene-drug perturbation associations by differential expression of gene following drug perturbation
Measurement: gene expression by RNA-seq

Increased expression (4):
- RPS18 (ribosomal protein S18)
- LSM7 (LSM7 homolog, U6 small nuclear RNA and mRNA degradation associated)
- COX8A (cytochrome c oxidase subunit 8A)
- RPL18A (ribosomal protein L18a)

Decreased expression (1):
GRID1
